Organism: Homo sapiens
Source: Harmonizome dataset Tahoe Therapeutics Tahoe 100M Perturbation Atlas
Set type: drug perturbation
Association: gene-drug perturbation associations by differential expression of gene following drug perturbation
Measurement: gene expression by RNA-seq

Increased expression (100):
MT2A HSP90B1 FTL ERRFI1 CXCL8 SERPINE1 VIM ENO1 HLA-B RABGEF1 ANXA2 TGFBI NDRG1 MT1X SEC24A ELL2 B2M FTH1 STC1 CALU NRXN3 EGFR PGK1 GOLGA4 HLA-A
SPTBN1 LIMS1 BNIP3L RPL37A RNF145 SLC4A7 RPS3 EIF1 ERC2 BHLHE40 PTMA ANXA5 MSN BACE2 TMEM158 KDM2A ITGA2 CENPF PFKFB4 RPL34 RAB8B MORF4L2 VEGFC SERPINE2 TMEM165
RAB6A ITGB1 RND3 TOP2A MACF1 RBFOX2 SSBP2 RPS23 PTGES2 SETD5 ATP13A3 CAV1 THBS1 CTNNB1 LGALS3 PUM1 GNB1 SEPTIN2 RACK1 RNF216 RPS6KA3 HIPK2 COG5 TBC1D22A PRSS23
GRID1 EFNA5 ASPH ARIH1 TAF13 RPS2 COPB1 HMMR RPL12 IGFBP7 YEATS2 MYSM1 SKIC3 LRCH3 SFXN1 SMURF2 RPLP2 ABLIM3 TPM2 CA12 SYNCRIP B4GALT1 SRP54 CSDE1 CLINT1

Decreased expression (100):
TIMP3, SPARC, COL6A1, PHLDA1, GAPDH, CRIM1, SDC4, VEGFA, F3, ERBIN, IL6, COL1A1, PNRC1, COL1A2, ALCAM, USP34, CALR, MYH9, CARD16, CADM1, SOS1, HNRNPA2B1, MAP1B, MYCBP2, COG6,
ADAM9, AP3B1, NPEPPS, NABP1, UBE2R2, YWHAZ, NR3C1, EXT1, MAP4, ASCC3, FNDC3B, RNF213, PTBP3, CREBBP, HIBADH, WAC, HMGA2, PRRC2C, APOL6, ACTG1, JARID2, TNRC6B, UACA, CD109, TPM1,
SEPTIN9, FNBP4, KLF7, SEC31A, PDK3, ARPC3, LOX, PRPF40A, RERE, LPP, PLEKHA5, PKM, CCNI, SH3BGRL, TBL1XR1, ZNF148, UBAP1, BBS9, ABCA1, G3BP1, SMYD3, ATG14, RPL23, MBNL2, ACTR3,
PTPRM, TMSB10, GRB10, CDC50A, RNF11, NFIX, KIF2A, BBX, APP, RTN4, FOXK1, AKAP12, RSPRY1, CD44, GOSR1, AKT3, ECE1, PI3, RPL11, KDM4C, ANKRD33B, FAM234A, LGALS1, ANKHD1, MSANTD3

Set: Verapamil_SW 1088
Verapamil perturbation in SW 1088 cell line (Tahoe Therapeutics)
